Set: BRD-K47164766
Species: Homo sapiens
Database: Harmonizome dataset LINCS L1000 CMAP Chemical Perturbation Consensus Signatures
Set type: small molecule perturbation
Association: gene-small molecule associations by differential expression of gene following small molecule perturbation
Measurement: gene expression by L1000 assay

Increased expression (217):
NDUFB5, OPRL1, RMDN1, ELAC1, KLF5, CALD1, HNF4A, RPA3, ADK, LY6H, CCNC, SPTB, SNRPG, EMC8, TRIAP1, BTBD1, MYH13, SMYD3, MSI1, HOXD12, POU3F2, MYL12B, ASIC4, CRX, CCDC85B,
NDUFAB1, TMEM106B, ADAM9, C1D, DPM1, NCBP2, SPEG, LSM6, MTMR6, LSM1, CA7, CMC2, NIP7, MRPL20, PAK1IP1, ATP5PB, SDC2, NDST3, NXT1, SNRPB2, PDLIM3, MCTS1, MSR1, PTPRCAP, MAGOH,
SLC12A5, PPP1CB, LYPLA1, LYRM2, ANKRD53, CEND1, NRAS, ATRAID, RPP40, LAMTOR5, EPO, ADSL, CCNH, PPP4C, PNO1, TIMM8B, SEC23A, JPH3, SCN2A, SLC25A24, COA7, ACTG2, SLC25A32, ERH, CRIPT,
NUP54, HSBP1, SNRPD1, MDH1, PRELID3B, CD79B, H2BC11, MAIP1, PRMT3, ADGRB3, RBX1, MRPL2, MRPS15, AP1S1, NFU1, P2RX3, RAD51D, SERPINI2, GINS2, MED28, SLC27A5, MRPL35, TMEM14B, ATF1, MRPS22,
CD58, COMMD8, DGCR6L, ACTR10, TIPRL, EBAG9, EEF1E1, MRPL13, NUP37, ABAT, SUB1, P2RX6, OR10H1, DCTPP1, NEK7, TEX13A, SUCLG1, ADRB1, SHANK1, RAB31, GABRA1, RIOX2, PSMA6, OR2H1, ARHGDIG,
SELENOF, LDHA, TMEM126B, PARD6A, NDUFB3, ATXN7L1, MYNN, TMOD1, ATP5F1C, ANKRD2, STON1, UBE2N, CABP2, DNAH17, BCAS2, EXOSC9, PDSS1, CYRIB, RNASEH2A, PSMC6, EVI2A, WDR70, CDKN3, AP3S1, SPIDR,
BET1L, SIRT4, KLHDC3, CAPZA2, KCNC4, FPGS, SLC10A3, GET3, RPL26L1, SSTR5, GLP1R, OSGEPL1, TPRKB, MPG, H2AC18, G0S2, VAX2, GCNT4, MILR1, LIN7C, POLE3, H2AZ2, HOXA6, AKAP4, BCAP29,
ENY2, GPN3, EMC6, ARL2BP, DUSP26, CIAO2B, DCK, HMHB1, CFAP20, TMEM14A, GABRD, TNFRSF4, ARL1, HTR3B, NDUFS4, MRPS28, PPIL6, SGCE, NTAQ1, GFER, PRR16, PBK, SDHD, ATP5MC3, PCDHA2,
GBX2, CENPN, PRDM12, CCAR2, SLC50A1, POU3F4, NFIX, PSMA5, PFDN4, KRT24, TMX1, TWF2, ADSS2, LYRM4, MAD2L1, IFT52, SNX2

Decreased expression (249):
RBM6, UBR4, MDC1, SEC16A, SETD4, ADAR, ZC3HAV1, MCM3AP, DYNC1H1, HNRNPA1, EZH1, RBM5, ECPAS, BTG2-DT, GNE, ZNF609, EPRS1, DHX8, AARS1, WARS1, MLPH, MAST4, TYK2, AACS, TRIP12,
TULP4, VCP, SIK3, IQGAP1, WAPL, KMT2A, WNK1, EVC, UBAP2, SLC7A1, SON, KAT7, FNBP4, PMEL, PIAS3, PKD1P1, SERPINB3, ENTREP3, GON4L, POU2F1, FOXJ3, PTBP1, ZBTB40, SETD2, CREBBP,
HERC1, ACADVL, SETD5, ABCD4, FARP2, SEC31A, MTMR3, SERPINB4, PRPF8, ST7, ATXN7, EP400, HERC2, ZNF208, NUP98, GOLGA1, CNOT1, PRDM1, QRICH1, APOL6, NPIPA1, TSC1, GNRH1, CRTC3, TMBIM6,
BCL9, ZNF638, FBXL7, NFX1, TRIM26, CLSTN1, RBM10, MTOR, LAMB2, HDLBP, ZNF304, IGF2R, CRY2, TPP1, VPS39, ZBTB39, TNKS, SEMA4A, CHD1L, WDR6, ZRSR2, UNC13B, NOP53, SETD1B, SNRNP200,
PABPC3, SLTM, DCAF1, SEMA4D, RNPEP, FAM193A, HUWE1, PLAA, CEP85, AHCYL2, ZNF211, PRRC2B, SYNRG, BTRC, TRIM68, NONO, ACACA, PARP6, USP9X, MARS1, PASK, PABPC1, NXF1, CELF2, PBRM1,
HNRNPU, NOTCH2NLA, DDB1, DHX57, KLHL3, TBX3, ATG13, DOCK9, CNOT4, HLA-F, FSCN1, EXOSC10, PRKX, PF4, ALG13, PIGG, BCL2L13, AP3D1, ARHGEF2, SLAMF1, CHERP, ZNF83, FBXO46, KIF13B, CELF1,
CHD7, GPR143, BTAF1, ABCF1, SRRT, RPL13P5, FYCO1, SPTBN5, KDM6A, FASLG, EEF1A1, SEMA5A, PITRM1, KDM5A, ZSCAN32, TTC21B, MDN1, TPR, ARF1, HLA-C, RANBP2, AHNAK, DROSHA, WDR44, ZC3H11A,
SRPK1, NUP210, KLHL18, GTF3C1, L1TD1, HLA-DOB, RNF38, SETDB1, MLEC, STX3, CELSR2, STAU1, VPS37C, OSBP, MYOF, IL18R1, FKBP11, YY1AP1, ZBTB5, ESYT1, ZNF384, HSPA1L, DYRK1A, FAF2, TFCP2,
UBA1, SF3A1, TAPBP, ADAMTS9, CKAP5, ITK, FOXJ2, ELAPOR1, TMEM109, CYLD, DHX30, ACAD8, RNF10, CS, C2orf42, SSRP1, PLAG1, EGFR, EPHX3, PRKD2, GRK4, CDK2, IQCE, RHBDF1, LAMP3,
GPATCH2, CREB3L2, COBL, SND1, PPT2, RUSC1, ZBTB3, RANBP10, SF3B3, CASC3, ATG2B, YLPM1, LUZP4, ERCC5, PITPNA, NELFA, GP1BA, MEN1, HDC, MLANA, XBP1, SOX13, PI4KB, MAN2B2
